# Cd5 Dynamically Calibrates Nf-Kb GSE151395 1

Organism: Mus musculus
Source: Enrichr library RNAseq Automatic GEO Signatures Mouse
Set type: genes differentially expressed between conditions of a GEO RNA-seq study

Up-regulated or higher (250):
A3galt2, Cfap410, Itgb7, Mettl8, H2-Q1, Gm17334, Simc1, Cldn15, Nr1d1, Gprasp2, Lrp12, Erp27, Camk2d, Ca2, H2-T27, Vps13c, Igtp, Abr, Thy1, Als2cl, Dennd5a, Socs3, Uba7, Tsc22d3, Cep164,
Ca15, Kctd2, Nppa, Slc49a4, Slc28a2b, Tmem72, Msh5, Lmo4, Acacb, Herc3, Prokr2, Lrrc3b, Wnt5b, F10, Dntt, Col20a1, Iigp1, Tle1, Dop1a, Kcnj16, Txk, Msh6, Trim39, Gfod2, Orai2,
Raf1, Fbxl22, Tulp3, Thada, Adamts14, Ip6k1, Fbxl12, Slc16a5, Fbxl21, Txnip, Mapk7, Prss50, Pde8a, Fam240a, Mmp23, Tecpr2, Pik3ip1, Kif23, Cdk20, Gm10392, Mettl9, Lypd6b, Pak6, Tmem151a, Tppp,
Adgrg3, Ppm1h, Heatr5a, Fzd7, Vps13d, Impdh1, Iqce, Ptov1, Cep97, Zbtb47, Gpx3, Spats2l, Gse1, Snapc4, Pan2, Tspan31, Sorbs3, Armc7, Pias1, Oas1e, Scarf1, Tap1, Gm5915, Pik3r5, Eya2,
Ldlrad1, Dzip1, Tapt1, Dnajb1, Pdk1, Tspyl4, Myom1, Mybpc3, Cyp2t4, Adgre5, Npc2, Nedd4l, Plin3, Axin2, Ift57, Lcmt2, Rora, Rasa4, Lrrc23, Wdr13, Sgcb, Grap2, Pak4, Xrra1, Usp7,
Ntrk3, Abca3, Masp2, Hspb6, Psd4, Itk, Plxna1, Irf1, Setd7, Tasp1, Thnsl2, Tmem120b, Mbtps1, Nrg2, Rint1, Idh2, Gtpbp2, Il18r1, Siah1a, Lss, Rabgap1l, Tmie, Mapk8ip3, Dag1, Irgm1,
Echdc2, Fam193b, Sh3gl1, Arl5c, Rab11fip4, Rcbtb2, Uvrag, Unk, Bambi-ps1, Rab25, Odad1, Inka2, Bbs4, Bik, Wnk4, Emp3, Tmem42, Rgcc, Myo5b, Gm20518, Tnfsf13b, Lca5, Dmbt1, B4galnt4, Zfp672,
Ddx51, Fhip1b, Fam78a, Chd2, Prdm9, Tbxa2r, Ssbp2, Phc3, Cripto, RP24-560O24.2, Stk4, Scml4, Zdhhc14, Ppp1r12b, Qsox2, Ccdc93, Spo11, Rhoh, Trim69, Zfp956, Fads1, H2-Q10, Mpp1, Csta2, Kcnh3,
Rin1, Clcn6, Rcsd1, Cacnb1, Brpf3, Edem1, Fbxl4, Fbxo10, Tdgf1-ps1, Afap1, Gm20661, Chd5, Kremen1, Dolk, Anapc11, Gm17509, Ercc5, Palm3, Pnpla7, Hs6st1, Gpr34, Trp53i13, Irgm2, Zfp180, Npb,
Patj, Gbp11, Grm6, Camk2g, Slc12a7, Man2c1, Adrb2, Bmpr1a, Spsb1, Cyp4f13, Dnm2, Rrad, Trappc12, Slc20a1, Srms, Tef, Perm1, Zfp408, Abcg3, Itga2b, Cdhr4, Jun, Rfx1, Efna2, Ppp2r5a

Down-regulated or lower (250):
Ccdc148, Eea1, Pglyrp1, Heca, Csnk1g3, Ncs1, Adarb1, Jup, Pdcd4, Bin1, Camkk2, Fbxl19, Txnrd2, Marcks, Hnrnpab, Mcm2, Ydjc, Ptpn12, Id3, Gm3468, Malt1, Gm3512, Rgs3, Hvcn1, Irag2,
Rln3, Cyth3, Ugcg, Colq, Chl1, Nr2f6, Cd6, Gm8108, Arhgap18, Cacnb4, Itih5, Il3ra, Ndfip1, Unc119b, Tnk2, Adamtsl4, Nrn1, Mxd4, Ybx1, Klhl25, Lag3, Stmn1, Rgs16, Ano10, L2hgdh,
Erbb3, Slc9b2, Gyg1, Ttf2, Comt, F13a1, B3gnt2, Reep5, Prag1, Dtd1, Nebl, Pdlim7, Gm3636, Kcnf1, Pabpc4, Nsmf, Tcf7l1, Gsap, Pdcd1, Phtf2, Adora2a, C1ql3, Set, Micu2, Uap1l1,
Slc26a11, Gm3194, Pisd, Cyp20a1, Igf2r, Rexo2, Hdgf, Mrrf, Atp1b3, Cks1b, Decr1, Dap, Gm3739, Saxo6, Arhgap20, Lysmd2, Ankrd13b, Septin7, Klhl6, Map2, Endod1, Lactb, Ndc80, Tmem121b, Tacc2,
Gsto1, Mgat4b, Cldn10, Sptb, Ttpal, Kcnq5, St6galnac3, Capns1, Samhd1, Adamtsl2, Ssh1, Etv5, Arvcf, Slc4a8, Fbxw8, Dtnbp1, Grhl1, Prr13, Adap1, Ptgdr, Bnip5, Actg1, Ntng2, Poglut3, Serf1,
Ryr3, Crlf2, Scd2, Smox, Vmn1r61, Ndrg1, Icos, Rnf11, Psat1, Phactr2, Mgll, Abi2, Bcl2, Dnmt3a, Tfdp2, Bcat1, Smap1, Ptprn, Adk, Aifm2, Mapre2, D630039A03Rik, Litaf, Tox, Hmgn3,
Unc119, Aven, Tdrd7, Chn2, Tcn2, Gm4956, Bcl2a1d, Pear1, Ptp4a3, Izumo1r, Apol9b, Lad1, Smc6, Osbpl3, Itgb2, Ptger2, Bcl2a1b, Sae1, Fam124b, Ccdc40, Samsn1, Slc10a3, Commd10, Nt5e, Ube2v1,
Sh3bp2, Kit, Pea15a, Supt16, Arap3, Steap3, Ptpn6, Hsf4, Chchd10, Rasgef1a, Fibcd1, Gnpnat1, Atf6, Pole2, Rgs10, Hivep3, Il6st, Plekhg5, Rnf149, Gm13394, Prg4, Tbc1d2b, Cd5, Nrgn, Rnf144a,
Ublcp1, Ampd1, Ikzf4, Oxct1, Gucy1b1, Fabp5, Babam2, Lfng, Cd200, Dapl1, Gm3383, Snx12, Tnfrsf9, Ube2h, Prss36, Klhdc2, Msi2, Dhrs3, Bcl2l11, Mfge8, Cd101, Ptgfrn, Elk3, Ntn4, Ppfibp1,
Nab2, Qrfp, Ctnna1, Ube2q2, Gm6166, Cblb, F2rl1, Selp, Tmem238, Trpm4, Zfp821, Acot7, Ephx1, Ubash3b, Ergic1, Crybg2, Nrp1, CAAA01147332.1, Nlgn2, Il10ra, Ripk3, Mapkapk2, Pde4c, Gins1, Scrn2

Study: GSE151395
